Set: Clobetasol propionate_Panc 03.27
Species: Homo sapiens
Database: Harmonizome dataset Tahoe Therapeutics Tahoe 100M Perturbation Atlas
Description: Clobetasol propionate perturbation in Panc 03.27 cell line (Tahoe Therapeutics)
Set type: drug perturbation
Association: gene-drug perturbation associations by differential expression of gene following drug perturbation
Measurement: gene expression by RNA-seq

Increased expression (100):
BIRC3 FKBP5 FGD4 MT2A PHLDB2 AHNAK EFNA5 C3 PELI1 AKAP13 HIF1A BCL2L1 TGM2 LDHA KRT7 TBC1D8 ADAMTS9 DPYD NFIB TXNIP ITGB1 BCAR3 FLNB ATP1A4 TOP1
PTPN12 ESYT2 MKI67 SCNN1A WWC1 IL6ST HSP90AB1 POTEF LAMA4 TSC22D2 ACSL3 ERRFI1 MT1X TGFBR2 FNDC3B CCND3 IRS2 P4HA1 NEDD4L ZNF148 B3GNT5 ANKRD28 STK24 NAMPT HOMER2
DIAPH3 RTN4 ECT2 CD55 GAREM1 TFCP2L1 GOLGA4 SREK1 LDLRAD3 TOP2A ATP11B TNS4 TNIP1 PTPN14 HIPK3 RDX ELL2 SPIDR ADAM9 PABPC1 CCNY UBR5 SMC4 NRIP1 GPHN
DSPP CHD1 PCBP2 KPNA4 RIMKLB FTH1 PRRC2C FAR1 CCNL1 RBM25 PLEKHA7 NOS1AP AKAP12 EGFR TANC2 NDUFV2 ABLIM3 ASAP1 EIF4G1 SHROOM3 CKAP5 DIAPH1 CTNND1 ATP13A3 B4GALT1

Decreased expression (100):
- TPT1 (tumor protein, translationally-controlled 1)
- PARP14 (poly(ADP-ribose) polymerase family member 14)
- INTS6 (integrator complex subunit 6)
- PTMA (prothymosin alpha)
- RNF213 (ring finger protein 213)
- MYO6 (myosin VI)
- LAMB3 (laminin subunit beta 3)
- GPRC5A (G protein-coupled receptor class C group 5 member A)
- F3 (coagulation factor III, tissue factor)
- FUT8 (fucosyltransferase 8)
- FN1 (fibronectin 1)
- SQSTM1 (sequestosome 1)
- LMO7 (LIM domain 7)
- ABTB2 (ankyrin repeat and BTB domain containing 2)
- TMSB4X (thymosin beta 4 X-linked)
- AGAP1 (ArfGAP with GTPase domain, ankyrin repeat and PH domain 1)
- PLSCR1 (phospholipid scramblase 1)
- ZSWIM6 (zinc finger SWIM-type containing 6)
- HDAC9 (histone deacetylase 9)
- CD2AP (CD2 associated protein)
- MAML2 (mastermind like transcriptional coactivator 2)
- TNFRSF21 (TNF receptor superfamily member 21)
- ACTG1 (actin gamma 1)
- SLC12A2 (solute carrier family 12 member 2)
- CASK (calcium/calmodulin dependent serine protein kinase)
- RIGI (RNA sensor RIG-I)
- IGFBP3 (insulin like growth factor binding protein 3)
- HLA-B (major histocompatibility complex, class I, B)
- MYO1E (myosin IE)
- LAMC2 (laminin subunit gamma 2)
- HERC4 (HECT and RLD domain containing E3 ubiquitin protein ligase 4)
- GULP1 (GULP PTB domain containing engulfment adaptor 1)
- SOX4 (SRY-box transcription factor 4)
- ETV6 (ETS variant transcription factor 6)
- INPP4B (inositol polyphosphate-4-phosphatase type II B)
- SYT14 (synaptotagmin 14)
- ATP1B1 (ATPase Na+/K+ transporting subunit beta 1)
- RPL35A (ribosomal protein L35a)
- ARHGAP5 (Rho GTPase activating protein 5)
- SEMA3A (semaphorin 3A)
- ZC3HAV1 (zinc finger CCCH-type containing, antiviral 1)
- BACE2 (beta-secretase 2)
- ANKRD10 (ankyrin repeat domain 10)
- TM4SF1 (transmembrane 4 L six family member 1)
- HLA-C (major histocompatibility complex, class I, C)
- MAP3K13 (mitogen-activated protein kinase kinase kinase 13)
- SLCO3A1 (solute carrier organic anion transporter family member 3A1)
- SH3KBP1 (SH3 domain containing kinase binding protein 1)
- ZBTB20 (zinc finger and BTB domain containing 20)
- TMSB10 (thymosin beta 10)
- SP100 (SP100 nuclear body protein)
- MYO5B (myosin VB)
- SVIL (supervillin)
- MUC4 (mucin 4, cell surface associated)
- IL1RAP (interleukin 1 receptor accessory protein)
- TRIO (trio Rho guanine nucleotide exchange factor)
- SMAD3 (SMAD family member 3)
- ARHGEF3 (Rho guanine nucleotide exchange factor 3)
- ITGA2 (integrin subunit alpha 2)
- EIF1 (eukaryotic translation initiation factor 1)
- RAB11FIP1 (RAB11 family interacting protein 1)
- DCBLD2 (discoidin, CUB and LCCL domain containing 2)
- ARHGEF28 (Rho guanine nucleotide exchange factor 28)
- CD47 (CD47 molecule)
- OSBPL3 (oxysterol binding protein like 3)
- PDLIM5 (PDZ and LIM domain 5)
- RUNX1 (RUNX family transcription factor 1)
- HLA-E (major histocompatibility complex, class I, E)
- GNAS (GNAS complex locus)
- LPP (LIM domain containing preferred translocation partner in lipoma)
- AFDN (afadin, adherens junction formation factor)
- DLG1 (discs large MAGUK scaffold protein 1)
- TNFSF10 (TNF superfamily member 10)
- NDRG1 (N-myc downstream regulated 1)
- PTPRK (protein tyrosine phosphatase receptor type K)
- MX1 (MX dynamin like GTPase 1)
- MEF2A (myocyte enhancer factor 2A)
- EXT1 (exostosin glycosyltransferase 1)
- INHBA (inhibin subunit beta A)
- KYNU (kynureninase)
- CLIP4 (CAP-Gly domain containing linker protein family member 4)
- HSP90AA1 (heat shock protein 90 alpha family class A member 1)
- BRIP1 (BRCA1 interacting DNA helicase 1)
- IFIH1 (interferon induced with helicase C domain 1)
- PLAU (plasminogen activator, urokinase)
- SKAP2 (src kinase associated phosphoprotein 2)
- ERBIN (erbb2 interacting protein)
- CLDN1 (claudin 1)
- MUC20 (mucin 20, cell surface associated)
- BMPR2 (bone morphogenetic protein receptor type 2)
- STAT1 (signal transducer and activator of transcription 1)
- RALY (RALY heterogeneous nuclear ribonucleoprotein)
- SAMD12 (sterile alpha motif domain containing 12)
- IFI44 (interferon induced protein 44)
- FOXO3 (forkhead box O3)
- RAB7A (RAB7A, member RAS oncogene family)
- EIF2AK2 (eukaryotic translation initiation factor 2 alpha kinase 2)
- RAP2B (RAP2B, member of RAS oncogene family)
- EMP1 (epithelial membrane protein 1)
- RPL34 (ribosomal protein L34)
